# noscapine-2745

Organism: Homo sapiens
Source: Harmonizome dataset CMAP Signatures of Differentially Expressed Genes for Small Molecules
Set type: small molecule perturbation
Association: gene-small molecule associations by differential expression of gene following small molecule perturbation
Measurement: gene expression by microarray

Increased expression (99):
ERCC1, PPP1R9A, INO80D, LRRC23, URB1, MKNK2, CYP2A7, ALDH3B1, ADGRA2, TPMT, FAM89B, VAMP2, NCOA2, RGS2, ZNF41, TBX19, PML, CDKN1C, GNG3, GSK3A, TAPBP, BORCS6, TRIM62, GPER1, WAPL,
KAT6A, CEP350, CAPZB, FRMD4B, KATNB1, ADAP2, BLZF1, LBP, MYL10, GOLGA8A, WDFY3, EMID1, MYL4, PLK3, ATXN1, GALR2, USB1, LRRC14, CYP2A6, SOS2, FUS, HPS1, ST3GAL5, RND1, VIM,
MAPK14, BCAM, PREX2, MYCL, YIPF2, EFEMP2, VAPB, ELAC2, CAMK2G, FBXO41, OSBPL10, NF1, CREM, STK4, RPL35A, ZFPL1, PIK3CD, ATAT1, ZFP36L2, VPS37A, HOMER3, MDM2, TNS1, ZNF37BP, RUFY3,
RAB6B, IL1A, SNX13, RIC8B, BTG2, SLCO3A1, GYG2, QTRT1, RFXAP, DNAJC8, MARK4, DNAJC28, NUDT18, RCBTB2, PDE9A, RTN2, PPP5C, HTR3A, LOC157562, TLR2, YY2, APP, CATSPERZ, SH2B1

Decreased expression (96):
KCNN1 TAOK1 LHX6 RALGPS2 SLC12A9 ASPHD1 CACNA2D2 ZNF34 GNG4 TRAIP ZNF205 CCDC85C MYBBP1A RFTN1 TNKS2 USP36 GFI1 STARD13 DEAF1 CDK3 DGAT1 HMOX1 ZNF160 DUSP2 EXO5
FKBP1B RNF2 MFSD11 SEMA4D HERC6 PTDSS2 TFAP4 CNR2 OSMR EGR3 TBC1D19 GINS4 ALG12 FLJ11710 RAPGEFL1 HIRA TCP10L3 PRELID3A SLC29A3 CNN2 TICAM1 SUZ12P1 ONECUT2 XRCC2 MUC3A
OR7E47P ANXA2P3 LARP6 FAM30A HTR1E RAB11B IL22 WDCP SLC9A1 ARPIN ZNF652 MATK DNAJA4 CHKB IDI2-AS1 ENTREP1 NPIPB15 VEZT ADGRG2 DNALI1 SPINK4 ERCC4 RPH3AL ACTL8 RNF123
KPNA5 NEAT1 THBS3 NPFFR1 TMPRSS3 WDR76 RPGR CIDEC TRAPPC14 ZNF862 LHX1 CTNNBIP1 HLA-DRB1 FGL1 KLC2 GABRB2 MRPS18C GATA4 PTPN14 RNF126P1 ZNF721
